BRD-K50309272
Homo sapiens, Harmonizome dataset LINCS L1000 CMAP Chemical Perturbation Consensus Signatures

Set type: small molecule perturbation
Association: gene-small molecule associations by differential expression of gene following small molecule perturbation
Measurement: gene expression by L1000 assay

Increased expression (2):
- DPH5 (diphthamide biosynthesis 5)
- TGFBR2 (transforming growth factor beta receptor 2)

Decreased expression (8):
POLR2I, ANKRD27, RAB15, CAST, PLBD1, RAB27A, ITGAM, COX6B1
